TRPM2 knockdown 96h A549
Homo sapiens, Enrichr library L1000 Kinase and GPCR Perturbations

Set type: genes differentially expressed after knockdown, knockout, mutation or overexpression of the named gene
Resource: https://clue.io/

Up-regulated or higher (300):
OTOF, SIGLEC6, TUBA8, HRH3, ZNF768, DAPP1, IFNA10, PAX7, S100A5, LMX1B, BARX1, MECP2, GABRD, EWSR1, WNT6, IL36R, CIITA, TASL, VPS28, DLL3, PRAMEF11, NR1H2, TTLL5, TAB1, SPTB,
MGC2752, CFAP74, FSTL4, C19orf73, GEMIN7, GABRG3, PRAMEF12, MOB3B, KLHL12, ADRB3, PRR14, CLTCL1, H2BC21, PRPSAP2, TF, IQGAP1, F11R, MTNR1A, NPFF, FARS2, ZNF778, HBBP1, ABL2, C6, DTX3,
CMTR1, PRY, PRKCI, GNB1L, OR2F1, DISC1, CACNA1H, ASIC1, IL2RG, ZNF613, HMX1, ASB8, FILIP1L, CCR4, OPRK1, H4C7, KIR2DL4, THAP3, CSNK1G1, MIA3, CRHR2, CCDC33, CUL4A, SHC3, EFNB1,
TIAM2, H6PD, IL23A, TRMU, SLC17A7, ZC3H7B, STON1, RNF40, SMAD3, AP3S1, CHRNA4, PRPH2, NR0B2, ATP5F1D, TMEM74B, GAST, KLRG1, MTRF1L, MAP2K7, ZKSCAN5, MED20, RAD54L2, UPK2, LILRA5, ELL,
PPIL2, ATXN8OS, TMC5, CD68, OCM2, LINC01565, GNL1, P2RY6, SIGLEC9, MRPS18A, ANP32CP, LOC100134713, LOC100507619, MORC2, ADAMTS12, DOT1L, MUM1, RASGRF1, HHLA1, DENND6B, ARSD, NEUROD6, PFDN6, ACO2, ERN1,
PCSK6, HTR3B, HTR4, TAS2R14, GPR63, CD2BP2, NR5A1, ECSIT, GAS8-AS1, NR2F6, TCP10L, MED22, PDHX, HNRNPDL, PDE4A, PLA2G1B, NCR1, JPH2, FRMD1, MC1R, LZTS1, FDPS, NOVA2, ATP6V1B1, DGCR6L,
KCNJ5, ADAMTS6, PAX3, RPUSD2, C5AR1, GHRHR, TBL1Y, LOC220077, CDC5L, ADTRP, ITSN1, MGC4859, ZBTB22, ATP8B3, GRAP, CACNA1E, SHH, SLC2A6, GPR162, FAM90A1, CA7, SLC10A2, YIPF4, PAK5, CCDC40,
MAPKAPK5-AS1, TRHR, KIR2DS3, OR12D2, DGCR2, POU4F2, EMX1, ALPK1, OSBPL10, G6PC2, INHBC, TAF1C, GRIN1, PTPRU, SPATA6L, TMEM115, KLHL22, SLC5A4, CYTH2, LLGL1, TRIM46, LOC100287387, SPIN2A, CAMK2A, GNAT1,
GFOD2, BFSP2, IDH2, TTC22, RARS1, MIER2, CYSLTR1, NTNG1, R3HCC1L, GPR161, CHAT, FBXL18, NTN3, CRYBB2, LOC100130741, EPS15L1, FKBP4, SCNN1A, LOC100272228, RUSC2, THRA, ANGPTL8, FGF22, CTAG2, ARHGEF15,
TNIP3, SDF2L1, KCNA6, NEU3, PRLH, PDE8B, SLC35E1, FAP, NDUFV2, GNRH2, CACNG2, CHST4, ULBP1, IL22RA1, SPIN1, CCL25, DIO2, TXNIP, GPR3, TBX10, HAPLN2, PAX4, DMWD, BRIX1, MCHR1,
GBX1, NRIP2, GALNT3, SRF, TRIP11, LY6G6E, NOS1, PRAMEF10, CDK5R1, PCDHA5, S1PR2, CRNKL1, ZNF335, THPO, ACTL7A, TTC38, CRTAC1, GPR21, ADAP1, KCTD20, INSRR, TTC12, LOC92249, RBM41, UBE2L3,
PDX1, OR10H3, LDOC1, TNFSF14, ZBTB17, P2RY4, PPP1R37, CD22, HAMP, IFNA7, KCNS1, TEX13B, RAB40AL, ADAM3A, PNPLA2, AGAP2, SYT5, CEP41, MASP1, IGSF9B, NAGA, JAK3, INHA, MC3R, CABP2

Down-regulated or lower (300):
ABCA12, ABCF3, ABHD10, ACSM1, AKR1B1, ALDH3A1, ALDH8A1, ANKRD40, ANXA7, APH1B, APOBEC3C, APOL6, APPBP2, APTX, ARHGAP10, ARL2, ARPC5, ASB6, ASCC1, ASCC3, ASH2L, ATMIN, ATP13A2, ATP1B1, ATP2A1,
ATP5ME, ATP6AP1, ATP6V0A4, ATP8A2, ATXN3, AURKAIP1, AVL9, AXL, BCOR, BCORL1, BLVRA, BMPR1B, BMS1, BUB1, C1orf116, CACNG5, CAD, CAND2, CAPN1, CAPZA2, CCDC85B, CCDC93, CCNT2, CD81, CENPS,
CEP76, CHST11, CKAP5, CLCC1, CLCN5, CLIP4, CNOT9, COA4, COASY, COL4A3, COPG1, COX8A, CPLX2, CSDE1, CYP4F3, DBR1, DCTN2, DCTPP1, DDX10, DDX3Y, DGKD, DIMT1, DNM1, DOK4, DPYSL2,
DYNLT3, ECHS1, EGLN1, EIF3F, EIF3K, EIF4A3, EIF4G2, ELOA, ELOVL1, ENOPH1, EPB41L1, EXOSC10, EXOSC2, EXOSC4, FAIM2, FAM168A, FAT1, FAU, FH, FNBP4, FTL, FTSJ1, GAA, GABPB1, GLRX5,
GOLGA7, GRB14, GTF2A2, GTF2H1, HARS1, HCFC1, HEXIM1, HKDC1, HLA-E, HLCS, HMGCR, HNF1B, HNRNPF, HNRNPK, HSPA9, HSPB1, IARS1, IDE, IDI2-AS1, IER3, ITGB5, KCNC2, KCND2, KDSR, KIAA0586,
KIF18A, KRT2, LACTB2, LANCL2, LDHB, LGALSL, LGMN, LIMD1, LMNA, LOC399904, LRAT, LRPPRC, LRRFIP2, LSM12, LSM3, MAB21L4, MAK16, MAP3K14, MAP6D1, MAX, MCF2, MCUR1, MDFI, MDH2, MDM4,
MEX3C, MLEC, MLH1, MLX, MNMIP1, MON2, MRE11, MRPL20, MRPS12, MRPS16, MRS2, MSL2, MTIF2, MYD88, NAA16, NACA2, NCBP1, NGDN, NIF3L1, NIPSNAP1, NME1, NMI, NOC4L, NOP14, NSL1,
NT5M, NUP205, NUTF2, OGG1, ORC2, OXA1L, OXSR1, PADI3, PAK2, PAK4, PALS1, PARG, PC, PDE6G, PDSS1, PELI2, PEPD, PFKFB3, PFN1, PGAP6, PGM1, PIDD1, PLK4, PLSCR4, PNMA2,
POLA1, POLR2D, POLR2L, POP5, PPIB, PPL, PPP1R8, PRAF2, PRKCA, PRKN, PRKY, PROCR, PROSER1, PSMA4, PSMB4, PUF60, PYGL, RAB3B, RAB3IL1, RABL3, RAN, RASGRP2, RBBP4, RER1, RIF1,
RNF126, RNF141, RNMT, RPL39, RRP1B, RSRC1, RUVBL2, RYR1, SARAF, SCGB2A1, SDHB, SEL1L, SEPHS1, SFRP5, SHQ1, SIL1, SLC25A37, SLC25A46, SLC2A1, SLC35B1, SMARCAL1, SNRNP27, SNX19, SNX3, SP3,
SPAG9, SPTBN1, SRSF3, SRSF7, SSR4, STAT5A, STOML2, STUB1, SUMO2, SYNE1, SYT1, TAF15, TAFAZZIN, TCF15, TFB2M, TIMELESS, TIMM23, TIPIN, TLK1, TM7SF3, TP53BP2, TRAF6, TRAPPC3, TRIM37, TSPAN3,
TTC19, TUBA3C, UBE2D4, UCHL1, UFM1, UMPS, UQCC1, USP22, USP25, USP39, UTP20, VAT1, VPS26A, VPS26C, WAS, WDR43, WEE1, XPO1, XPO7, YY1AP1, ZBTB7C, ZNF234, ZNF385D, ZNF408, ZNHIT3
